Organism: Homo sapiens
Source: Enrichr library LINCS L1000 Chem Pert Consensus Sigs
Set type: genes differentially expressed after treatment with a drug or compound
Resource: https://maayanlab.cloud/sigcom-lincs/#/Download

Up-regulated or higher (248):
TMT1A, KRT19, SLC2A10, DNAJC12, LTBP3, PLS1, LY6E, CADPS2, EGFL6, EMP1, PSD3, ELP5, LRIG1, COPS7A, FBLN1, BANK1, SPARCL1, SERPINF1, TCN1, BEX4, NME3, WASF1, BAD, SCGB2A2, MMP10,
ASPN, UCHL1, RNASE1, RAB38, CFI, FEZ1, MRPL23, RPS4Y1, VWA5A, COG2, ADH1B, JAK1, COLEC12, PCGF2, SELENOP, JADE2, LXN, CST3, WWOX, NT5E, GRIA2, MSRB2, NLRP2, TPBG, THYN1,
TNFSF13, KCNJ2, MAGED1, ITM2A, TAX1BP3, SESN1, PLSCR4, SCGB2A1, NPTXR, CPD, CTSK, PLEKHB1, WFDC2, EPCAM, JCHAIN, DDIT4, NMI, GALC, CACNA1D, SCNN1A, RARRES1, HSPA2, RBM47, BCHE, FCGBP,
CP, ELF1, MYL6B, SRPX, SCUBE2, SLC39A4, PPP3CA, S100P, PLAU, STEAP1, NUPR1, TFPI2, DGLUCY, SLC24A3, ANKRD10, TRIB3, MMP11, C1S, PLAAT4, SLC67A1, BIK, ALDH1A1, FMO5, NIPSNAP2, ALOX5,
AGR2, SYT1, FKBP11, ABCB6, TST, FUCA1, GPX1, AREG, GALNT3, SLC50A1, PLOD2, PDGFD, TF, PGM1, MMD, LEFTY1, ANG, KDELR3, CYBA, TSPAN1, SLC39A8, AP2A2, PDGFRL, METRN, MLPH,
SLC4A4, COL4A5, ANXA4, UROD, COL11A1, CHN2, MUC16, COL1A2, IL1R1, RAMP1, RARRES2, NRP1, IGFBP6, HLF, IFIT1, FIS1, SERPINI1, NEBL, FMOD, CLDN10, PLAT, EHF, CDH1, CPA3, SERPINB9,
TSPAN31, DEPTOR, APOD, ABCC3, PTGES, SCG5, B9D1, ANXA3, EEF1A2, PRKCB, CHMP6, AGT, CDC25B, MFAP4, FGB, TOX3, MUC5B, PON2, WDFY3, MYO5C, FKBP1B, ZBED1, REEP1, MB, NOVA1,
C3, LTF, STX8, SPINT2, WSB1, SYNGR3, C1R, CAMK2N1, TTC39A, FTH1, SH3YL1, CLDN7, PHYH, RNF130, ASAP2, CRYL1, SRI, DCN, FCGRT, TXNIP, F13A1, TAF10, TSPAN4, CD9, LAGE3,
TMC5, PBX1, NDN, SPP1, TRIM2, COL5A2, RAB20, CEACAM5, AGA, CD99, IRS2, CEACAM6, NRGN, SQOR, CDC20, PFDN5, CFB, IFITM1, TSPAN13, BCR, ZFPM2, ECHDC2, NKX2-2, GALNT12, GSTA4,
LAMC1, RIN2, MXRA5, GCHFR, MRPS16, HSD17B8, EAPP, RAB40B, MDK, NID2, SPON1, SH3BGRL, C1RL, PDGFC, FXYD3, CFD, MANSC1, PRKAR2B, CCK, GLT8D1, ZFP36L1, ROBO1, SHTN1

Down-regulated or lower (246):
ABCC5 ACAT2 ACTC1 ACTG2 ACTN4 ADAM19 ADARB1 ADGRF5 ADGRL2 AIM2 AKT3 ALDH1B1 ALDH8A1 AMIGO2 AOPEP AQP3 ARHGAP29 ASF1B ASXL2 ATP6V1D ATP8B4 ATXN7 BDNF BMP4 BRD4
CASP10 CASP2 CCN1 CCN2 CCNL1 CCT2 CCT5 CCT6A CD200 CDC42EP3 CDH2 CEMIP CEP55 CES3 CGA CHMP5 CITED2 CLASRP CLPTM1 CLPX CNIH4 CNN1 COL2A1 COXFA4L2 CREB1
CRLF1 CSRP1 CSRP2 CTPS1 CXCL12 CYP51A1 DBH DCAF15 DDX21 DDX5 DHCR24 DHCR7 DHRS2 DKK1 DKK4 DLC1 DLX2 DMAC2 DMPK DNAJA1 DPYSL3 DSP DUOX2 DYNC1LI2 EDN3
EFHD1 EIF1AX EIF3B ELF5 ENAH ENG EPHA2 EPHB3 EXO1 FBXW2 FGFR1 FLG FOSB FOSL1 FZD6 GAL GBA3 GCLM GLO1 GLS GNAI1 GNB1 GOLT1B GPATCH8 GPER1
GSTA1 GTF2A2 HAPLN1 HCCS HMGCS1 HPCAL1 HSP90AB1 HSPA1A HSPA6 HSPA8 HSPB8 HSPD1 IARS2 ID4 JMJD6 KANK1 KAZN KCTD12 KIF11 KIF14 KIF20A KIF23 KIF5B KIT KLF7
KLHDC8A KLK10 KLK11 KRT1 KRT14 KRT16 KRT17 LIMS2 LMNB2 LMOD1 LUZP1 MAB21L2 MAP7 MARCKS MATN2 MECOM MED13 MKI67 MSMB MYBL1 MYH11 MYOF NDNF NEFM NELFB
NES NOTCH1 NOTCH3 NPR3 NR1H2 NR3C1 NTAN1 NUP160 NUP85 ODC1 OPHN1 P2RX5 P3H2 PCK1 PFKP PGAM1 PHLDA1 PIEZO2 PIPOX PLAC8 PLK1 PODXL PPP1R13L PPP2CB PRIM2
PRKAR1A PRPH PRPSAP1 PSMA2 PSMD12 PUM3 PVR RAB3GAP2 RABGGTB RC3H2 RCAN1 RELB RFTN1 RGS2 RNASE3 RPS17 RRS1 RTN4 RUVBL1 S100A11 S100A2 SDC2 SERPINB4 SERTAD2 SLC14A1
SLC1A4 SLC1A5 SLC38A1 SLC6A14 SLC6A3 SLC75A1 SLC7A9 SMS SMYD2 SNRNP70 SNTB1 SPAG9 SPINK2 SPOCK1 SQLE STAC STAP1 STAR STAT1 STK17A SULT1C2 SYNM TARP TEX261 TFRC
TGFB1 TLK2 TLR4 TMEM158 TNS1 TRIM37 TRIP13 TUBB2A TUBB2B TUBB3 TUBB4B TXN UBE3C VNN1 WIF1 XPNPEP1 YES1 YWHAE YWHAQ ZDHHC6 ZNF804A

Gene set: SA-1919584
